ESRRA (DataSet_03_072)
Homo sapiens, KnockTF

Method: differential expression after knockdown or knockout of a transcription factor or cofactor; direction is not given

Most changed genes, in the source's order (500):
IFI44L, AGR3, CMPK2, IFIT1, IFI44, COXFA4L3, PSMB8, DDX60, MMP9, FGF13, IFI27, BST2, RASGRP1, SAMD9, TRIM16, EGR2, MAT2A, UBE2L6, SERPINE1, PARP12, IFIT3, KRT81, ASCL1, TMEM45A, HMCN1,
CEACAM6, STT3A, USP18, RBM24, GABBR2, IFITM1, GPR87, MB, NMI, KLK6, S100A9, MUC1, XAF1, AGR2, SPATA7, TMEM170B, LAMP3, ISG15, VPS37B, HERC5, RAMP3, PHGDH, OAS1, SP110, RAVER1,
C1orf226, MAP3K1, ERP27, SYBU, SRSF6, OAS2, IFIT5, CLIP2, GEM, NKAPP1, PARP9, MYPOP, CAV1, SHFL, BAX, OPRD1, FOXM1, LYPD1, CALM1, NUPR1, SCUBE2, PLIN2, TNNT1, GBF1, C6orf136,
PSMB9, ZNF526, STRN4, NUAK1, PMEPA1, GRINA, RRAGB, SELENOM, SULF1, OAS3, HCP5, MICB, STMN3, EIF2S3, COL3A1, RET, TSPAN1, TGFBI, PKIA, CHAC1, ROBO1, KLHL5, LAMC1, KLK11, PHF12,
PADI3, CACNA2D2, AQP3, DTX3L, SUPT6H, GDI1, ATP6V0A4, WBP2, UCMA, ASF1B, ADA, PSENEN, ELAPOR1, RPN1, HERC6, SERTAD3, GTF2H2B, PLAU, BCAS1, IRF7, PIAS3, CTSO, CA2, NUP43, STC2,
SLC6A9, TYROBP, EVL, SLC16A1, TPST2, PYCARD, PHYH, DORIP1, SCYL3, DUSP10, UGT2B15, STAT1, CALCR, TRIB2, ARHGEF6, DHRS3, VWCE, CNOT3, BIK, TRAPPC6A, CRACR2B, RLN2, ZNFX1, ERO1B, NDRG4,
SRI, NCAPH, LGALS3BP, WIPI1, DNM1, BEX2, POLE, FHL1, CLSTN2, POLM, SYT17, VIT, TSPAN31, RAB8B, BAK1, TAF1D, BBS10, RCN1, ERC2, FAT1, LGALS2, KRT6A, TATDN3, TNIP1, EGF,
ZC3H18, SERPINA3, FOXRED2, CKB, SOX2, ZNF628, ONECUT3, CASQ1, CARM1, SCT, ENTPD3, PRDX5, NPHP3, ARHGDIA, KLHL24, GCHFR, NSMCE1, PLA2G15, TRAPPC5, MNS1, GHDC, SELL, IGFBP4, ASS1, MAFF,
FRK, TMEM123, TRAPPC1, LOC154761, UPK3A, SCAF1, CHST10, SAMD13, TERB1, SGCE, ASB8, MAZ, CNNM1, CCDC86, CDH18, RAD23A, CISD1, USP43, ABCD1, ESPL1, MID1IP1, FBRS, ZKSCAN2, PRTFDC1, NBEA,
SEPTIN3, THG1L, COLEC11, STRADB, ZNF813, ARCN1, CASKIN2, NIBAN1, FBXW4P1, PNPLA4, RIGI, MIR3682, MAP2, APOL3, OGDH, GTF2H3, HECTD3, TTC39B, CEP55, FGF12, ITM2A, PABPN1, SPEN, UPP1, ITGA3,
EPHA2, PDZK1, GYS1, TMCO1, BMP2, NLRC5, MYOM1, ZNF879, VTCN1, MCM2, PCDHB5, TRIM21, SUCLG2, PEA15, EID2B, CDCA8, VIPR1, PTGR2, TM4SF1, CRISP3, ANKRD33B, FZD2, STAU1, TTLL1, ENO2,
CTRL, YBX2, LCN2, RRAS, SIAH2, EML1, SEPTIN10, RAI14, RGS17, MACC1, IGFBP6, TRANK1, NUMB, SASH1, ZNF766, GKN2, CCL26, EDN1, TNFSF10, ZNF713, C12orf56, CAPG, DAD1, FGF8, GBP3,
DNASE1L2, ITGAV, ATP2A3, SLC31A2, KLRB1, CLK1, ECSIT, FOXI1, TMEM160, RAB5C, RNF25, SNRNP40, IFIT2, CEP350, SKA1, HACD1, GALC, PARP14, OCLM, PLEK2, ADAR, ANKRD36B, ZNF165, TOMM40L, RPRML,
ITGA2, PLA2G4C, EMP3, RRAGD, SESN2, JUNB, AMPD2, FHDC1, MND1, MME, FASTKD4, CDC25B, RHOQ, LGALS9, HTRA1, SMYD5, CCDC34, OGDHL, CHN1, ZNF749, NOTCH3, CD14, SOCS2, IZUMO4, TMEM86B,
UGDH, ACAP3, KCNJ8, SPECC1L, GAL, DAB2, CWF19L1, U2AF1, NFATC2, TACC3, MX1, ZMYND12, DMKN, FREM2, PPRC1, GIMAP2, TMEM121, GPA33, RRAS2, IQCE, HOXC9, RTN4, PRKRA, LYPLAL1, RBM41,
SEMA5A, PLGLB2, MYO1E, FTO, TPX2, NR2F2, EFNA1, FCER2, CTSH, TRMT11, IRX5, FAM133A, PHF13, TSPAN6, DZIP3, ACSS3, UNC13B, MOCS3, INPP5E, NHSL3, PPP1R14C, SYNGR3, CALR, GLT1D1, ATP13A2,
ATXN7L2, C14orf132, PGM1, TP53I3, CTSF, NBEAL1, GPRC5B, PPP1R8, KIAA1143, NEK2, HSD11B2, FOXP4, ZBTB2, ARL15, BLID, HK2, MLN, NFKB1, ZNF32, BIRC6, CCDC121, LDLR, DDX11L2, PPP1R16A, ZNF703,
PHF2, RHOBTB3, ABCC3, CXCL10, SHISA5, PFKFB3, PAK4, ZNF432, ANKRA2, FZD3, RGN, CHTF18, CDA, IFITM2, ASCC2, KLHL21, SLC7A5, SLFN11, DENND4B, SEC23A, KRT82, IPO4, PI4KA, ALDH3B2, RAD9A,
CRIM1, CACNG1, PODXL2, COLCA1, KCTD13, ZKSCAN1, BEX4, ARID1A, CDK5, PCDH19, BDKRB2, LSM2, CRKL, SLC38A5, CERK, ERBB4, F2RL1, MAP3K14, CDKAL1, SLITRK6, GRHL3, DEDD2, FKTN, SNPH, IFNGR2,
ZNF689, BNIP3L, KBTBD4, ZNHIT1, REPIN1, ANXA5, ICAM3, IL27RA, CCDC137, CHD3, TMEM109, SOD2, WASHC3, SF3B4, BOK, RAP1GAP2, TMEM45B, BTLA, QPCT, SNRNP200, NUDT6, VPS13B, DUS1L, BATF, YPEL3
